LDHA
Homo sapiens, Harmonizome dataset LINCS L1000 CMAP CRISPR Knockout Consensus Signatures

lactate dehydrogenase A. The protein encoded by this gene catalyzes the conversion of L-lactate and NAD to pyruvate and NADH in the final step of anaerobic glycolysis. The protein is found predominantly in muscle tissue and belongs to the lactate dehydrogenase family. Mutations in this gene have been linked to exertional myoglobinuria. Multiple transcript variants encoding different isoforms have been found for this gene. The human genome contains several non-transcribed pseudogenes of this gene. [provided by RefSeq, Sep 2008] (NCBI Entrez Gene Database, 3939)

Link: https://ncbi.nlm.nih.gov/gene/3939
Set type: gene perturbation
Association: gene-gene associations by differential expression of gene A following perturbation of gene B
Measurement: gene expression by L1000 assay

Increased expression (250):
CXCR4, ADAMTS1, KCNJ16, TFPI2, BASP1, CA2, SLC3A1, TMT1A, RNASE3, LAMP5, RPS4Y1, BID, DEFB1, CLDN3, MGP, GNAS, FAR2, CPM, BPI, KLF7, RGS5, LMNB1, RXYLT1, MT1E, CLC,
P3H2, LARS1, BEX3, LGALS1, MYBL1, LTF, NETO2, ASCL1, E2F2, LEFTY1, NID2, GAL, ADGRA3, AKR7A3, FBP1, SNAP25, HSPB8, PAPSS2, PTPRK, LILRA2, GGH, QPCT, FXYD2, SDC2, DLGAP5,
HS3ST2, PTK2, NFIB, FHL1, CTSG, APOLD1, HLA-DQA1, MS4A3, FKBP10, F2R, CRABP1, NUSAP1, KIF20A, NREP, RHOB, AKAP8, HEXB, CENPE, ATP8A1, LMO3, CAMP, LYN, MARCKS, GALNT7, SCN3A,
JCHAIN, RASA4, CEACAM8, SLCO4C1, PRUNE2, CRYAB, NRGN, BAG3, AKR7A2, XYLT1, RFC2, TRIP6, HTRA1, ATP13A3, TNNT1, LAPTM5, POLE2, LTA4H, LMNB2, UBE2S, HERC5, BCL6, CTPS1, CLCA1, CCP110,
PDE4A, SFRP1, SLC17A3, SLC37A4, LOC283683, HCK, ADGRF5, TSPYL5, SLC18A1, CDH6, BCHE, GNS, SKIC8, APOBEC3B, SERPINB10, KRAS, ADGRG1, TRIP13, AOC1, KIF14, ARG1, ADCY3, PCP4, PNMA8A, SGK1,
DEFA4, NNMT, ENPEP, MT1F, SIRPA, FAM216A, PLEKHA1, RBM47, CCNA2, PADI2, PTP4A2, NR1H2, TCN1, ENG, MGLL, SLC6A15, ALOX5AP, ACAT1, MYL4, CDC45, AMACR, CPE, HMMR, PWP1, SLC25A13,
UGP2, FCER1G, MCM6, GALNT11, PDLIM3, LPCAT1, FCN1, RSL1D1, GRAMD4, CCL4, NEFM, MMP8, MT1G, RBM3, CD93, IMPDH2, ARMCX1, LEMD3, CD53, ADGRL2, DCLK1, MEF2C, FPR1, ARMCX2, ITGA7,
LAT2, RPL36, GALNT14, PXDN, NMU, SOCS2, IL7R, LAIR1, OAT, KIF11, TNFSF10, GOLGA8H, PDE10A, H2AZ1, BPIFA1, PBK, NDRG2, MUC2, BMP2, YTHDF1, TUBA1A, CCN2, RPL7, TAGLN3, GRN,
CXCL14, RNASE6, XPO7, KCNS3, DHFR, NUDT11, C5AR1, FCGR2A, RPS17, RGS4, CCDC47, TIMP1, ELK3, UBE2C, ARID4A, CEACAM6, SOD2, DENND3, PCCA, CLDN4, LAMP3, SHLD2, ARRB2, CA11, TCF7L1,
GNA14, BICC1, CD320, GNG11, CTSS, BTF3P11, CHIT1, MCOLN1, FGR, AQP9, MAPK1IP1L, ZWILCH, GGT1, DPP6, ZNF22, MMP9, HAVCR1, ADAMTS3, RPL36AL, AKT3, VAV3, AP2M1, GPR183, PKD2, CXCL12

Decreased expression (250):
AKR1C3, SELENOP, AKR1C2, AKR1C1, GOLT1B, HMOX1, CLEC2B, STEAP1, XIC, TSPAN8, CD9, GBP2, AHNAK2, KRT13, ITGB4, COL11A1, MUC5B, GPX2, TNFRSF21, WSB1, S100B, MAFB, CD36, ZC3H13, KRT15,
MMD, SLC2A1, ECM1, ARPP19, BAMBI, ST6GALNAC2, FABP4, PERP, LYPD1, MREG, ABHD4, CXCL13, PIR, NQO1, BIK, SST, CD52, MDK, EHF, KDM6A, AKR1B10, CASP2, ZNF395, MOCOS, TUBB2A,
EMP1, MXRA5, PFKP, UBQLN2, TRIM16, LPAR6, CYP26B1, SERPINB5, TCIM, TMEM14A, CD99, EIF5A, SUPV3L1, AGR2, CRYBG1, GCNT3, DCHS1, WNT5A, DENND2D, ADIPOQ, ROBO1, DMAC2L, MMP12, CLGN, DDX11,
SAR1B, PITX3, CXCL11, GALNT3, CHAC1, KYNU, ITPRID2, TFF1, PKP2, SERPINA5, ALDH1A3, IRS1, ANKRD12, BLVRB, SCAND1, PEG3, RTCA, MMP11, LRRC15, KCNN4, SLC19A2, TIAM1, TBX3, ITM2C, LTBP2,
IFRD1, CASP4, PFKFB3, DNAJA2, JUP, AGO3, SORD, COLEC12, FLNB, DSP, MAL, PDIA4, TRIB2, SERPINB1, F3, ARHGEF3, OSBPL10, DYNLRB1, ORC4, PLEC, PLAAT4, TRIM29, GARS1, BCAR3, LUM,
TPD52L1, NAT1, NSDHL, PMP2, IL11RA, COMMD3, ADAM28, STAM, DDIT3, ST6GAL1, GSTZ1, ABHD6, PLP1, IL1R1, LRRC1, TMEM50B, PTP4A1, NPAS2, H2AC6, CPNE1, DNAJB9, ABCA8, KYAT3, DDX42, YAP1,
SMOX, KIN, ADH1B, FEZ2, GYG2, ZFP36L1, GPRC5A, RCBTB1, NSG1, SLC14A1, BMI1, CCL20, PLEKHB1, LYPLA1, IDH1, KRT16, EGFL6, ME1, NFATC3, PHF11, SCGB2A1, POU2AF1, CCDC6, ETNK1, ITGA6,
FXYD3, ALDH1A1, APOL1, UPK1B, SEC31A, PITX1, CAV1, UST, ADH5, VPS72, VAMP1, PDHX, DHRS2, PLA2G2A, TPD52, SP140L, IFI27, NAXD, DHRS3, HP, IFI16, GLUL, CPA3, BHLHE41, OR7E14P,
IL15, CD2AP, WLS, ARHGAP12, EGR1, PTGES, NCK1, SCUBE2, CEPT1, ASS1, HSPG2, GPR137B, COPG1, DAAM1, GOLGB1, ITCH, KRT81, MOK, ENO2, OSER1, FNTA, S100P, INTS6, IFI6, CHN1,
TCAF1, KRT17, RPP38, SMG7, RNF141, ELP1, IFI44, CNOT4, CLIP3, COL5A2, AADAC, CASP8, STAP2, H1-0, SRC, DDR2, FA2H, PHF21A, CAV2, DCLRE1C, POLR2D, EXOC7, CFH, L1CAM, TMED10
